# BRD-K35458079_-666_MCF7_6.0_h_10.0_um

Organism: Homo sapiens
Source: Harmonizome dataset LINCS L1000 CMAP Signatures of Differentially Expressed Genes for Small Molecules
Set type: small molecule perturbation
Association: gene-small molecule associations by differential expression of gene following small molecule perturbation
Measurement: gene expression by L1000 assay

Increased expression (16):
SLC5A3 S100A8 CAST EPAS1 GRB7 BMP4 SIRPA FGFR2 RGCC CHN1 HOPX LMO3 VTCN1 PDE2A RNASE1 MCUR1

Decreased expression (20):
- GALNT12 (polypeptide N-acetylgalactosaminyltransferase 12)
- CLIC3 (CLIC family member 3)
- LGALS3BP (galectin 3 binding protein)
- CXCL12 (C-X-C motif chemokine ligand 12)
- SOX9 (SRY-box transcription factor 9)
- AGR2 (anterior gradient 2, protein disulphide isomerase family member)
- TFF3 (trefoil factor 3)
- GDF15 (growth differentiation factor 15)
- TFF1 (trefoil factor 1)
- ANXA5 (annexin A5)
- ZIC1 (Zic family zinc finger 1)
- RPS11 (ribosomal protein S11)
- CYBA (cytochrome b-245 alpha chain)
- TSPAN8 (tetraspanin 8)
- CDKN1C (cyclin dependent kinase inhibitor 1C)
- ADH5 (alcohol dehydrogenase 5 (class III), chi polypeptide)
- 1060P11.3
- GREB1 (growth regulating estrogen receptor binding 1)
- HSPB8 (heat shock protein family B (small) member 8)
- OPHN1 (oligophrenin 1)
